Organism: Homo sapiens
Source: Enrichr library LINCS L1000 Chem Pert
Set type: genes differentially expressed after treatment with a drug or compound
Resource: https://clue.io/

Up-regulated or higher (37):
ABHD2, OXA1L, ANGPT2, HMBS, ULK2, ALDH6A1, DHRS12, FBXO21, PROS1, NOTCH1, PTMA, GNAT1, OLFML2B, ADH5, AP3S2, ARID1A, DHX9, PTK2B, AKR1A1, SEC63, CAP2, APOOL, HNRNPH2, EHD2, CPNE6,
EIF5A, CHRNG, HBB, ASMT, KIF22, ARHGAP15, APOE, CACYBP, DPT, DYRK1B, ARHGAP33, CUL4A

Down-regulated or lower (32):
ACTL8, ALDH18A1, CACNB1, CAPG, CD163, CDC14B, CEBPZ, CYLD, EDEM3, ELAC2, ENDOU, ENPP1, EPS8, HES1, HHEX, ITGB5, ITPR1, KAZALD1, KCND3, KCNJ12, KLHL21, LOC644450, LOX, NPBWR2, NR0B1,
NR0B2, PMP22, PSMC6, RARB, SMYD3, UBQLN2, ZSWIM1

Gene set: CPC005 A549 6H-sdm25n hydrochloride-10.0
